Organism: Homo sapiens
Source: Enrichr library LINCS L1000 Chem Pert
Set type: genes differentially expressed after treatment with a drug or compound
Resource: https://clue.io/

Up-regulated or higher (64):
EIF4B, DLGAP1, ALPG, BET1, NOTCH1, CEP68, GNB5, ABL1, HCG4B, ABI2, CLEC7A, CASP6, AMZ2, ASIC2, CLPX, CDC20, C5, EP400, BATF, NAXD, CLU, CBFA2T2, GAR1, EHMT1, CHRDL1,
CCL5, EYA2, EPPK1, AMT, ATP2B1, CRISP1, CIZ1, PTGER4, CACYBP, DNAJC9, CDK2, DLGAP4, CA12, CFAP45, STX1A, COL1A1, ITGB5, DSG2, CLTA, TGFB2, SYK, ARHGAP28, ETS2, CLEC4A, CRADD,
MIA2, ENSA, PPIL2, CEP104, TAX1BP1, DBH, AAK1, CLCN7, EIF5A, PKP3, XK, XBP1, LMO4, GPR12

Down-regulated or lower (38):
- PDE4DIP (phosphodiesterase 4D interacting protein)
- ZKSCAN4 (zinc finger with KRAB and SCAN domains 4)
- CEP290 (centrosomal protein 290)
- ITM2B (integral membrane protein 2B)
- GABRP (gamma-aminobutyric acid type A receptor subunit pi)
- KCNJ12 (potassium inwardly rectifying channel subfamily J member 12)
- PLK1 (polo like kinase 1)
- HFE (homeostatic iron regulator)
- DSP (desmoplakin)
- BMAL1 (basic helix-loop-helix ARNT like 1)
- VAT1 (vesicle amine transport 1)
- GUCY1B2 (guanylate cyclase 1 soluble subunit beta 2 (pseudogene))
- CCNC (cyclin C)
- PVR (PVR cell adhesion molecule)
- CDC5L (cell division cycle 5 like)
- COPB2 (coat protein complex I subunit beta 2)
- KLHL22 (kelch like family member 22)
- CPNE6 (copine 6)
- NFIB (nuclear factor I B)
- KLHL23 (kelch like family member 23)
- CDC27 (cell division cycle 27)
- MRPL19 (mitochondrial ribosomal protein L19)
- NR0B1 (nuclear receptor subfamily 0 group B member 1)
- HSPG2 (heparan sulfate proteoglycan 2)
- ICAM3 (intercellular adhesion molecule 3)
- BLVRA (biliverdin reductase A)
- ELK4 (ETS transcription factor ELK4)
- ANKRD2 (ankyrin repeat domain 2)
- LINC00652 (long independently transcribed non-coding RNA 652)
- KIF18B (kinesin family member 18B)
- GABBR1 (gamma-aminobutyric acid type B receptor subunit 1)
- PFKL (phosphofructokinase, liver type)
- LAMA3 (laminin subunit alpha 3)
- P4HA2 (prolyl 4-hydroxylase subunit alpha 2)
- IGFALS (insulin like growth factor binding protein acid labile subunit)
- IMPG2 (interphotoreceptor matrix proteoglycan 2)
- ITFG1 (integrin alpha FG-GAP repeat containing 1)
- NUP133 (nucleoporin 133)

Gene set: CPC006 VCAP 6H-vx-680-10.0
